# Amsacrine_HS-578T

Organism: Homo sapiens
Source: Harmonizome dataset Tahoe Therapeutics Tahoe 100M Perturbation Atlas
Set type: drug perturbation
Association: gene-drug perturbation associations by differential expression of gene following drug perturbation
Measurement: gene expression by RNA-seq

Amsacrine perturbation in HS-578T cell line (Tahoe Therapeutics)

Increased expression (100):
- FTH1 (ferritin heavy chain 1)
- IGFBP3 (insulin like growth factor binding protein 3)
- PLEC (plectin)
- VEGFA (vascular endothelial growth factor A)
- SLC7A2 (solute carrier family 7 member 2)
- STC1 (stanniocalcin 1)
- RPS6 (ribosomal protein S6)
- HIPK2 (homeodomain interacting protein kinase 2)
- EEF2 (eukaryotic translation elongation factor 2)
- NAMPT (nicotinamide phosphoribosyltransferase)
- SLC5A3 (solute carrier family 5 member 3)
- PTK2 (protein tyrosine kinase 2)
- DOCK5 (dedicator of cytokinesis 5)
- RERE (arginine-glutamic acid dipeptide repeats)
- EFNA5 (ephrin A5)
- ITGA2 (integrin subunit alpha 2)
- EGFR (epidermal growth factor receptor)
- BHLHE40 (basic helix-loop-helix family member e40)
- MACF1 (microtubule actin crosslinking factor 1)
- FBXL13 (F-box and leucine rich repeat protein 13)
- HLA-E (major histocompatibility complex, class I, E)
- ANKRD11 (ankyrin repeat domain 11)
- ASAP1 (ArfGAP with SH3 domain, ankyrin repeat and PH domain 1)
- ZBTB38 (zinc finger and BTB domain containing 38)
- NAV2 (neuron navigator 2)
- RUNX1 (RUNX family transcription factor 1)
- HLA-C (major histocompatibility complex, class I, C)
- ZNF292 (zinc finger protein 292)
- CLMP (CXADR like cell adhesion molecule)
- HSP90AB1 (heat shock protein 90 alpha family class B member 1)
- SOD2 (superoxide dismutase 2)
- AGAP1 (ArfGAP with GTPase domain, ankyrin repeat and PH domain 1)
- CDH13 (cadherin 13)
- KMT2E (lysine methyltransferase 2E (inactive))
- KDM2A (lysine demethylase 2A)
- RPL13A (ribosomal protein L13a)
- BACE2 (beta-secretase 2)
- MARCHF3 (membrane associated ring-CH-type finger 3)
- PPP1R15A (protein phosphatase 1 regulatory subunit 15A)
- HYOU1 (hypoxia up-regulated 1)
- ANKH (ANKH inorganic pyrophosphate transport regulator)
- COL6A1 (collagen type VI alpha 1 chain)
- SIPA1L3 (signal induced proliferation associated 1 like 3)
- MRTFA (myocardin related transcription factor A)
- COL5A1 (collagen type V alpha 1 chain)
- HLA-B (major histocompatibility complex, class I, B)
- FAM13A (family with sequence similarity 13 member A)
- KIF13A (kinesin family member 13A)
- CFB (complement factor B)
- YEATS2 (YEATS domain containing 2)
- RICTOR (RPTOR independent companion of MTOR complex 2)
- OSMR (oncostatin M receptor)
- MMP3 (matrix metallopeptidase 3)
- MKLN1 (muskelin 1)
- RB1CC1 (RB1 inducible coiled-coil 1)
- IRAK2 (interleukin 1 receptor associated kinase 2)
- EEF1A1 (eukaryotic translation elongation factor 1 alpha 1)
- PTPN1 (protein tyrosine phosphatase non-receptor type 1)
- ERO1A (endoplasmic reticulum oxidoreductase 1 alpha)
- DHFR (dihydrofolate reductase)
- CXCL3 (C-X-C motif chemokine ligand 3)
- SIPA1L1 (signal induced proliferation associated 1 like 1)
- BTBD9 (BTB domain containing 9)
- RPL3 (ribosomal protein L3)
- SRSF4 (serine and arginine rich splicing factor 4)
- ESYT2 (extended synaptotagmin 2)
- PDE10A (phosphodiesterase 10A)
- SEPTIN9 (septin 9)
- RLF (RLF zinc finger)
- RPL17-C18orf32 (RPL17-C18orf32 readthrough)
- PID1 (phosphotyrosine interaction domain containing 1)
- ELL2 (elongation factor for RNA polymerase II 2)
- NSMCE2 (NSE2 SUMO ligase component of SMC5/6 complex)
- RBPJ (recombination signal binding protein for immunoglobulin kappa J region)
- GPHN (gephyrin)
- GFPT2 (glutamine--fructose-6-phosphate transaminase 2)
- CADM1 (cell adhesion molecule 1)
- BNIP3 (BCL2 interacting protein 3)
- SH3PXD2B (SH3 and PX domains 2B)
- P4HA1 (prolyl 4-hydroxylase subunit alpha 1)
- ERRFI1 (ERBB receptor feedback inhibitor 1)
- HAS2 (hyaluronan synthase 2)
- NAV3 (neuron navigator 3)
- CA12 (carbonic anhydrase 12)
- RNF24 (ring finger protein 24)
- OXR1 (oxidation resistance 1)
- NUCB1 (nucleobindin 1)
- USP3 (ubiquitin specific peptidase 3)
- ZFR (zinc finger RNA binding protein)
- NFATC2 (nuclear factor of activated T cells 2)
- PPP2R2A (protein phosphatase 2 regulatory subunit Balpha)
- LGALS1 (galectin 1)
- JMJD1C (jumonji domain containing 1C)
- TNFRSF10B (TNF receptor superfamily member 10b)
- MAP2K1 (mitogen-activated protein kinase kinase 1)
- TAF15 (TATA-box binding protein associated factor 15)
- RPS27 (ribosomal protein S27)
- COL6A2 (collagen type VI alpha 2 chain)
- IGF2BP2 (insulin like growth factor 2 mRNA binding protein 2)
- KTN1 (kinectin 1)

Decreased expression (100):
COL1A1, VIM, GAPDH, SERPINE1, SPARC, TIMP3, CD44, TMSB10, LDHA, UBC, COL1A2, NDRG1, EXT1, ENO1, VCL, CALD1, CLIC4, COL6A3, VCAN, FBN1, TPM4, CALU, MARCKS, PDLIM5, NKAIN3,
FNDC3B, MAP1B, LOX, INHBA, MT2A, ASPH, ITGB1, HSPA5, EGR1, HSP90B1, HMGA2, RBMS3, LAMC1, TOP2A, PKM, RIGI, ACTG1, MBNL1, TM4SF1, TFPI, ZBTB20, LPP, SDC2, EDIL3, HNRNPA2B1,
SLC38A2, POTEF, PSD3, PALLD, NAV1, MT1X, FTL, PTMA, GLIS3, CALM1, PDIA5, CAP1, SPDYA, GBE1, LIMA1, RPS27A, PRELID2, SPOCK1, LMAN1, TPM1, CENPF, HMGA1, WWTR1, ADAM12, EIF4A1,
CDH2, ZNF644, SERINC3, RAB2A, TMEM263, SLC4A7, B2M, CAV1, CTNND1, HMCN1, PTGS2, ARL6IP1, SMC4, ACTN1, RSU1, PRSS23, ACTN4, TUBA1B, ZC3HAV1, JUN, POSTN, VMP1, TUBB, PARP14, RACK1
